Organism: Homo sapiens
Source: Enrichr library Proteomics Drug Atlas 2023
Set type: proteins whose abundance changes after treatment with a compound
Resource: https://www.nature.com/articles/s41587-022-01539-0

Up-regulated or higher (145):
- TSR2 (TSR2 ribosome maturation factor)
- ARHGEF39 (Rho guanine nucleotide exchange factor 39)
- MZT2A (mitotic spindle organizing protein 2A)
- ESAM (endothelial cell adhesion molecule)
- TINAGL1 (tubulointerstitial nephritis antigen like 1)
- MTRES1 (mitochondrial transcription rescue factor 1)
- S100A2 (S100 calcium binding protein A2)
- ARL13B (ARF like GTPase 13B)
- NCBP1 (nuclear cap binding protein subunit 1)
- TNNC2 (troponin C2, fast skeletal type)
- IPPK (inositol-pentakisphosphate 2-kinase)
- GDF15 (growth differentiation factor 15)
- NAXE (NAD(P)HX epimerase)
- ZNF724 (zinc finger protein 724)
- POMP (proteasome maturation protein)
- PKHD1 (PKHD1 ciliary IPT domain containing fibrocystin/polyductin)
- VSIR (V-set immunoregulatory receptor)
- CUTA (cutA divalent cation tolerance homolog)
- ROGDI (rogdi atypical leucine zipper)
- COQ4 (coenzyme Q4)
- FGD6 (FYVE, RhoGEF and PH domain containing 6)
- PTMA (prothymosin alpha)
- POLR2D (RNA polymerase II subunit D)
- ABCA7 (ATP binding cassette subfamily A member 7)
- DHRS3 (dehydrogenase/reductase 3)
- PFDN5 (prefoldin subunit 5)
- ZNF397 (zinc finger protein 397)
- ABRACL (ABRA C-terminal like)
- UNC80 (unc-80 subunit of NALCN channel complex)
- TPM4 (tropomyosin 4)
- CTSB (cathepsin B)
- MYPOP (Myb related transcription factor, partner of profilin)
- CHCHD4 (coiled-coil-helix-coiled-coil-helix domain containing 4)
- ELF3 (E74 like ETS transcription factor 3)
- NFKBIE (NFKB inhibitor epsilon)
- FDX1 (ferredoxin 1)
- ZNF92 (zinc finger protein 92)
- CLDN3 (claudin 3)
- ALDH1A2 (aldehyde dehydrogenase 1 family member A2)
- B4GAT1 (beta-1,4-glucuronyltransferase 1)
- MRPL50 (mitochondrial ribosomal protein L50)
- CPNE5 (copine 5)
- PCDH1 (protocadherin 1)
- GCSH (glycine cleavage system protein H)
- PFDN4 (prefoldin subunit 4)
- GNPAT (glyceronephosphate O-acyltransferase)
- CYP24A1 (cytochrome P450 family 24 subfamily A member 1)
- LANCL3 (LanC like family member 3)
- BAG4 (BAG cochaperone 4)
- AZGP1 (alpha-2-glycoprotein 1, zinc-binding)
- PTRHD1 (peptidyl-tRNA hydrolase domain containing 1)
- G2E3 (G2/M-phase specific E3 ubiquitin protein ligase)
- CD320 (CD320 molecule)
- PHLPP1 (PH domain and leucine rich repeat protein phosphatase 1)
- STARD10 (StAR related lipid transfer domain containing 10)
- PSAP (prosaposin)
- DMWD (DM1 locus, WD repeat containing)
- RAPGEF5 (Rap guanine nucleotide exchange factor 5)
- NFU1 (NFU1 iron-sulfur cluster scaffold)
- PITX1 (paired like homeodomain 1)
- SASH1 (SAM and SH3 domain containing 1)
- CADPS (calcium dependent secretion activator)
- GINS3 (GINS complex subunit 3)
- EPB41L1 (erythrocyte membrane protein band 4.1 like 1)
- JPT1 (Jupiter microtubule associated homolog 1)
- RTRAF (RNA transcription, translation and transport factor)
- COMMD7 (COMM domain containing 7)
- FBXO44 (F-box protein 44)
- S100A6 (S100 calcium binding protein A6)
- PPM1L (protein phosphatase, Mg2+/Mn2+ dependent 1L)
- ADIRF (adipogenesis regulatory factor)
- PFDN1 (prefoldin subunit 1)
- MPND (MPN domain containing)
- BID (BH3 interacting domain death agonist)
- DYNLRB1 (dynein light chain roadblock-type 1)
- CLSTN1 (calsyntenin 1)
- APOBEC3D (apolipoprotein B mRNA editing enzyme catalytic subunit 3D)
- APOBEC3B (apolipoprotein B mRNA editing enzyme catalytic subunit 3B)
- PFKFB4 (6-phosphofructo-2-kinase/fructose-2,6-biphosphatase 4)
- TIMM13 (translocase of inner mitochondrial membrane 13)
- AREL1 (apoptosis resistant E3 ubiquitin protein ligase 1)
- TACSTD2 (tumor associated calcium signal transducer 2)
- CNTROB (centrobin, centriole duplication and spindle assembly protein)
- RALGPS2 (Ral GEF with PH domain and SH3 binding motif 2)
- BORCS7 (BLOC-1 related complex subunit 7)
- SYTL3 (synaptotagmin like 3)
- S100A14 (S100 calcium binding protein A14)
- MKNK1 (MAPK interacting serine/threonine kinase 1)
- COL7A1 (collagen type VII alpha 1 chain)
- PIP (prolactin induced protein)
- CEP128 (centrosomal protein 128)
- UBE2N (ubiquitin conjugating enzyme E2 N)
- KLK6 (kallikrein related peptidase 6)
- GINS4 (GINS complex subunit 4)
- HSPG2 (heparan sulfate proteoglycan 2)
- RTL8C (retrotransposon Gag like 8C)
- FXN (frataxin)
- TPM3 (tropomyosin 3)
- UBE2J1 (ubiquitin conjugating enzyme E2 J1)
- TIAM1 (TIAM Rac1 associated GEF 1)
- DCTPP1 (dCTP pyrophosphatase 1)
- NOL3 (nucleolar protein 3)
- ATMIN (ATM interactor)
- MXRA7 (matrix remodeling associated 7)
- SCD (stearoyl-CoA desaturase)
- BLOC1S3 (biogenesis of lysosomal organelles complex 1 subunit 3)
- DBI (diazepam binding inhibitor, acyl-CoA binding protein)
- CRLF1 (cytokine receptor like factor 1)
- TPM2 (tropomyosin 2)
- HEBP2 (heme binding protein 2)
- LSM7 (LSM7 homolog, U6 small nuclear RNA and mRNA degradation associated)
- ACSL3 (acyl-CoA synthetase long chain family member 3)
- BDP1 (BDP1 general transcription factor IIIB subunit)
- GTF2A1 (general transcription factor IIA subunit 1)
- VCAN (versican)
- MCFD2 (multiple coagulation factor deficiency 2, ER cargo receptor complex subunit)
- GTF2IRD1 (GTF2I repeat domain containing 1)
- CHURC1 (churchill domain containing 1)
- TTLL4 (tubulin tyrosine ligase like 4)
- COMMD8 (COMM domain containing 8)
- HPCAL4 (hippocalcin like 4)
- ERH (ERH mRNA splicing and mitosis factor)
- WNT10B (Wnt family member 10B)
- SYNE4 (spectrin repeat containing nuclear envelope family member 4)
- TPM1 (tropomyosin 1)
- FURIN (furin, paired basic amino acid cleaving enzyme)
- DYNLT1 (dynein light chain Tctex-type 1)
- PTMS (parathymosin)
- ANAPC11 (anaphase promoting complex subunit 11)
- VAMP4 (vesicle associated membrane protein 4)
- EMP3 (epithelial membrane protein 3 (MAM blood group))
- MYT1 (myelin transcription factor 1)
- EHF (ETS homologous factor)
- TEAD1 (TEA domain transcription factor 1)
- ISCA2 (iron-sulfur cluster assembly 2)
- LPCAT3 (lysophosphatidylcholine acyltransferase 3)
- COA6 (cytochrome c oxidase assembly factor 6)
- DDT (D-dopachrome tautomerase)
- MBD4 (methyl-CpG binding domain 4, DNA glycosylase)
- SRI (sorcin)
- RHOF (ras homolog family member F, filopodia associated)
- TAB3 (TGF-beta activated kinase 1 (MAP3K7) binding protein 3)
- SEC14L1 (SEC14 like lipid binding 1)
- RWDD1 (RWD domain containing 1)
- ATP5PF (ATP synthase peripheral stalk subunit F6)

Down-regulated or lower (146):
- ABHD5 (abhydrolase domain containing 5, lysophosphatidic acid acyltransferase)
- ACIN1 (apoptotic chromatin condensation inducer 1)
- ACP1 (acid phosphatase 1)
- ACTG1 (actin gamma 1)
- AKAP6 (A-kinase anchoring protein 6)
- AKTIP (AKT interacting protein)
- ALKBH5 (alkB homolog 5, RNA demethylase)
- AMOTL2 (angiomotin like 2)
- ARAP2 (ArfGAP with RhoGAP domain, ankyrin repeat and PH domain 2)
- ARHGAP19 (Rho GTPase activating protein 19)
- ATP2C2 (ATPase secretory pathway Ca2+ transporting 2)
- ATP6V0A1 (ATPase H+ transporting V0 subunit a1)
- AVEN (apoptosis and caspase activation inhibitor)
- AXL (AXL receptor tyrosine kinase)
- CAPZB (capping actin protein of muscle Z-line subunit beta)
- CCAR2 (cell cycle and apoptosis regulator 2)
- CRIPT (CXXC repeat containing interactor of PDZ3 domain)
- CTNND2 (catenin delta 2)
- CTTNBP2 (cortactin binding protein 2)
- DDX60 (DExD/H-box helicase 60)
- DEAF1 (DEAF1 transcription factor)
- DLG1 (discs large MAGUK scaffold protein 1)
- DRC4 (dynein regulatory complex subunit 4)
- EIF2B4 (eukaryotic translation initiation factor 2B subunit delta)
- EIF2S2 (eukaryotic translation initiation factor 2 subunit beta)
- ELMO1 (engulfment and cell motility 1)
- EPS8L1 (EPS8 signaling adaptor L1)
- ERGIC3 (ERGIC and golgi 3)
- F2RL1 (F2R like trypsin receptor 1)
- FAM8A1 (family with sequence similarity 8 member A1)
- FBXO44 (F-box protein 44)
- FGFR4 (fibroblast growth factor receptor 4)
- FUS (FUS DNA/RNA binding protein)
- FYRD1 (FYRN and FYRC domains INO80 complex interactor 1)
- GAS6 (growth arrest specific 6)
- GKAP1 (G kinase anchoring protein 1)
- GLCCI1 (glucocorticoid induced 1)
- GLS (glutaminase)
- GPR108 (G protein-coupled receptor 108)
- GTF3A (general transcription factor IIIA)
- H1-2 (H1.2 linker histone, cluster member)
- H1-4 (H1.4 linker histone, cluster member)
- H1-5 (H1.5 linker histone, cluster member)
- H4C1 (H4 clustered histone 1)
- HACD2 (3-hydroxyacyl-CoA dehydratase 2)
- HDAC4 (histone deacetylase 4)
- HLA-F (major histocompatibility complex, class I, F)
- HMGA2 (high mobility group AT-hook 2)
- HMGN4 (high mobility group nucleosomal binding domain 4)
- HMGXB4 (HMG-box containing 4)
- HNRNPL (heterogeneous nuclear ribonucleoprotein L)
- HNRNPU (heterogeneous nuclear ribonucleoprotein U)
- HSPA1L (heat shock protein family A (Hsp70) member 1 like)
- IGFBP5 (insulin like growth factor binding protein 5)
- ITPKC (inositol-trisphosphate 3-kinase C)
- KGD4 (alpha-ketoglutarate dehydrogenase subunit 4)
- KRAS (KRas proto-oncogene, GTPase)
- LLPH (LLP homolog, long-term synaptic facilitation factor)
- LOC400499
- LRP6 (LDL receptor related protein 6)
- MAK16 (MAK16 homolog)
- MCL1 (MCL1 apoptosis regulator, BCL2 family member)
- MED18 (mediator complex subunit 18)
- METTL25 (methyltransferase like 25)
- MFAP3L (microfibril associated protein 3 like)
- MGAT4B (alpha-1,3-mannosyl-glycoprotein 4-beta-N-acetylglucosaminyltransferase B)
- MIPOL1 (mirror-image polydactyly 1)
- MMADHC (metabolism of cobalamin associated D)
- MOCS2 (molybdenum cofactor synthesis 2)
- MSH5 (mutS homolog 5)
- MTHFD2 (methylenetetrahydrofolate dehydrogenase (NADP+ dependent) 2, methenyltetrahydrofolate cyclohydrolase)
- MYO15A (myosin XVA)
- NAB2 (NGFI-A binding protein 2)
- NBEA (neurobeachin)
- NECTIN3 (nectin cell adhesion molecule 3)
- NFIB (nuclear factor I B)
- NFIX (nuclear factor I X)
- NOLC1 (nucleolar and coiled-body phosphoprotein 1)
- NPHP3 (nephrocystin 3)
- NPM1 (nucleophosmin 1)
- NPRL2 (NPR2 like, GATOR1 complex subunit)
- NR2F2 (nuclear receptor subfamily 2 group F member 2)
- NUCKS1 (nuclear casein kinase and cyclin dependent kinase substrate 1)
- OTULIN (OTU deubiquitinase with linear linkage specificity)
- PCGF3 (polycomb group ring finger 3)
- PEX5 (peroxisomal biogenesis factor 5)
- PGGHG (protein-glucosylgalactosylhydroxylysine glucosidase)
- PHF19 (PHD finger protein 19)
- PHF21A (PHD finger protein 21A)
- PIAS3 (protein inhibitor of activated STAT 3)
- PIGQ (phosphatidylinositol glycan anchor biosynthesis class Q)
- PIK3CD (phosphatidylinositol-4,5-bisphosphate 3-kinase catalytic subunit delta)
- PLEC (plectin)
- PLXNA3 (plexin A3)
- POLR1D (RNA polymerase I and III subunit D)
- PPFIBP1 (PPFIB scaffold protein 1)
- PPP2R1B (protein phosphatase 2 scaffold subunit Abeta)
- PRELID3B (PRELI domain containing 3B)
- PRX (periaxin)
- PSD3 (pleckstrin and Sec7 domain containing 3)
- RAB28 (RAB28, member RAS oncogene family)
- RBM18 (RNA binding motif protein 18)
- RINL (Ras and Rab interactor like)
- RIOK3 (RIO kinase 3)
- RMND5B (required for meiotic nuclear division 5 homolog B)
- RNF41 (ring finger protein 41)
- RP9 (RP9 pre-mRNA splicing factor)
- RPL35 (ribosomal protein L35)
- RPL36A (ribosomal protein L36a)
- RPL37 (ribosomal protein L37)
- RPL8 (ribosomal protein L8)
- RPS27A (ribosomal protein S27a)
- RSL24D1 (ribosomal L24 domain containing 1)
- SDCCAG8 (SHH signaling and ciliogenesis regulator SDCCAG8)
- SEPTIN5 (septin 5)
- SERF2 (small EDRK-rich factor 2)
- SLC12A4 (solute carrier family 12 member 4)
- SLC35A1 (solute carrier family 35 member A1)
- SLC43A3 (solute carrier family 43 member 3)
- SPATA33 (spermatogenesis associated 33)
- ST7 (suppression of tumorigenicity 7)
- STEAP1 (STEAP family member 1)
- SUB1 (SUB1 regulator of transcription)
- TBC1D12 (TBC1 domain family member 12)
- TCP11L1 (t-complex 11 like 1)
- TDG (thymine DNA glycosylase)
- TFAP2A (transcription factor AP-2 alpha)
- TIMM23 (translocase of inner mitochondrial membrane 23)
- TMA16 (translation machinery associated 16 homolog)
- TMBIM6 (transmembrane BAX inhibitor motif containing 6)
- TMEM222 (transmembrane protein 222)
- TMEM231 (transmembrane protein 231)
- TRAK2 (trafficking kinesin protein 2)
- TRIM36 (tripartite motif containing 36)
- TRIM7 (tripartite motif containing 7)
- TTN (titin)
- UCK1 (uridine-cytidine kinase 1)
- UQCR10 (ubiquinol-cytochrome c reductase, complex III subunit X)
- UQCRFS1 (ubiquinol-cytochrome c reductase, Rieske iron-sulfur polypeptide 1)
- WDFY2 (WD repeat and FYVE domain containing 2)
- XRCC2 (X-ray repair cross complementing 2)
- ZBTB44 (zinc finger and BTB domain containing 44)
- ZBTB48 (zinc finger and BTB domain containing 48)
- ZNF587 (zinc finger protein 587)
- ZNF600 (zinc finger protein 600)
- ZNF616 (zinc finger protein 616)

Set: NSC735380
